# CPC006 HA1E 6H-cot-10b-44.4

Organism: Homo sapiens
Source: Enrichr library LINCS L1000 Chem Pert
Set type: genes differentially expressed after treatment with a drug or compound
Resource: https://clue.io/

Up-regulated or higher (117):
MNAT1, CBLL1, GPR107, NPM3, RBM12B, DTNA, EDA, PAX4, FAIM, CSHL1, CPD, ARMC1, ITGA7, COPS7A, AK2, PRKD3, AKR1C3, ERG, PRPF18, JPT2, PRCP, CD44, ARL8B, WASHC3, ABCF1,
KNL1, SH3BP5, ADAMTS7, ETF1, NPTN, TRIM13, AQP1, BCL10, C11orf71, ATP2C1, DDB1, TACC2, APOOL, TGFB2, APOE, PSMB5, EMC7, APMAP, ATP5F1D, CLIP1, AMPH, RNF19B, CALM1, ARID5B, SUV39H1,
HSPH1, FOXC2, TAF4, SYTL2, HSP90B1, PROM1, ATP5PO, EGF, PLSCR2, NR0B2, GYS1, PPP1R10, AKR1B1, UBQLN2, KLHL22, ZNF287, MLNR, UTP14A, GTF2H2B, CDH3, HEMK1, FBXL12, HAVCR1, HUNK, NR4A3,
CLCN6, CEP76, CDH9, LAP3, CDK17, ADCYAP1, KIF18B, TLL2, C5, TANK, SYK, ABCA5, PLCE1, NPTX1, POU4F2, AGO2, BCKDK, HNF4G, NPAS2, TBC1D1, ABCA4, ALG8, ZNF10, CCDC59, CORIN,
IGHM, BRD3OS, HUS1, LAMA2, CTF1, KCND3, NR0B1, ANP32A, ADH5, DNAJC24, IL16, DDX28, PTMA, CCL25, CDC14B, NRXN2, DICER1

Down-regulated or lower (99):
ABCC6, ABCC8, ABCE1, ACAA1, ADAMTS2, ADGRB3, ADM, AFM, AGPAT4, AGXT, AICDA, AKTIP, ALPL, ANXA11, AOAH, API5, APOC4, APPBP2, ARHGAP25, ASGR1, ASGR2, ATP6V0A1, ATP6V1D, ATP8A1, ATXN7L1,
BABAM2, BBIP1, BBS4, BCAT2, BNC2, BRCA2, CACNB1, CAPN1, CD27, CD6, CD8B, CDH4, CDIP1, CEBPB, CEP135, CEP97, CGREF1, CHL1, CHN2, CLEC7A, CPS1, CREM, CRNN, CSNK2A1, CSPG4,
CTAG2, CTSE, CUL4A, CYBB, DDR1, DDR2, DDX3X, DECR1, DEGS1, DENR, DLG4, DNAH3, DRAM1, EIF5A, ESRRA, EVA1B, FBXW4P1, FH, FMO2, FOXO4, FRMD8, FUBP1, GAB2, GAPDH, GTF2E2,
HAX1, HBB, HNRNPH2, IARS2, IL1B, KIF14, LDB3, LRPAP1, LYRM1, MAPKAPK2, NGRN, NUS1P3, PPAT, PPIG, PSMD9, RECK, RPN1, SPAG7, STAT3, STAT5B, TP53BP1, TWF2, USP6NL, XPNPEP3
